Organism: Homo sapiens
Source: Harmonizome dataset Tahoe Therapeutics Tahoe 100M Perturbation Atlas
Set type: drug perturbation
Association: gene-drug perturbation associations by differential expression of gene following drug perturbation
Measurement: gene expression by RNA-seq

Increased expression (100):
IGFBP3, HSP90AA1, NALF1, PCLO, MSN, ABI3BP, NDRG1, POLR2A, TLE4, POTEF, HSPH1, MYH9, HSPD1, ABCA1, ABTB2, CEMIP2, FOSL1, PIK3R3, SDC4, PTK2, IMMP2L, LAMC1, INTS6, FLNA, VEGFA,
NAV2, PCCA, LRMDA, CALD1, DLG1, COL7A1, SPATS2L, TIMP2, AKAP12, RERE, EIF4G2, LGALS12, ZNF432, XPO1, FHIT, RNF150, PBX3, ZNF841, MMP12, ANXA1, TUFT1, SPTAN1, ADM, TBC1D5, TFRC,
WWOX, DNAH14, TPM1, ELAVL2, PABPC1, MYO10, EXOC4, KCNMA1, MECOM, DTNA, ARRDC3, ITPR1, KLF10, CFAP20DC, CCDC80, ACAP2, EPB41L2, PRKCA, OSBPL8, WWTR1, SPOCK1, ARID1B, MAP1B, SYNE2, EZH2,
PCBP2, YWHAQ, CNTLN, STAT1, RABGAP1L, ATRX, MACF1, SIPA1L3, NUCKS1, APP, NHSL1, CSNK1G1, JUN, EEF2, RIMS2, MED13, ABHD3, HIVEP2, SEMA5A, NDUFAF6, FAM13A, FUS, MAGI3, SET, CALM1

Decreased expression (100):
GAPDH HSPA5 HLA-B PHLDB2 SERPINE1 FTL EXT1 HSP90B1 PALM2AKAP2 ATP13A3 FTH1 SEC61A1 NAMPT ELL2 LOC112694756 GOLGA4 GLIS3 OSMR CD44 ETS1 ARFGEF2 SEC31A SLC12A8 HIF1A IFI6
ENO1 TSC22D2 PGK1 DCBLD2 GRAMD2B IL6ST COPB1 ERBIN CANX CXCL8 ZXDC TGFB2 SEMA3C DIAPH3 IARS1 HLA-A P4HB SCFD2 LOX HM13 SOD2 COG6 CALR HEG1 FLNB
ARF4 ZEB2 B2M RAD21 TXNRD1 MON2 GNB1 SENP5 TLN1 NEK7 F3 UBC RPS6KC1 BASP1 TUBB TTC3 PIK3C2A CUL4B KPNB1 MT2A GBE1 ARF1 COG5 TFPI CMSS1
ASCC3 SUCO USP15 EIF1 GOLGA3 NEDD4L TMEM39A CTSD BZW1 HLA-C DEK TTC17 ECT2 VCL STAU1 SRGAP1 ITCH TENM3 RAP1B COPA ZFAND3 GOLT1B YWHAZ LMAN1 PJA2

Gene set: Selinexor _J82
Selinexor perturbation in J82 cell line (Tahoe Therapeutics)
